# BRD-A22032524_-666_A375_6.0_h_10.0_um

Organism: Homo sapiens
Source: Harmonizome dataset LINCS L1000 CMAP Signatures of Differentially Expressed Genes for Small Molecules
Set type: small molecule perturbation
Association: gene-small molecule associations by differential expression of gene following small molecule perturbation
Measurement: gene expression by L1000 assay

Increased expression (68):
1060P11.3, AARS1, ACSL1, ADA2, AK1, ARPC1B, ASNS, ATF3, ATP2A3, AUTS2, BASP1, BNC2, CAPG, CD52, CDKN1A, CHI3L1, CITED2, CXCL9, DDX17, DEPP1, DUSP4, EFNA1, ETV1, FTH1, GDF15,
GNPDA1, GPR183, HLA-DQA1, HMOX1, IFI30, IGHM, IGL, INSIG1, LRRC15, MAP7, MYO1D, MZB1, NAV2, NBPF10, NID2, NKX2-1, NNMT, NR4A2, NUPR1, PBX3, PCK2, PDGFRA, PEG10, POU2AF1, RAD23B,
RGS1, RGS16, RPS6KA2, SCD, SGK1, SHMT2, SLC16A6, SLC2A3, SLC38A1, SLC5A3, SORBS2, SQSTM1, SULF1, TMSB15A, TSC22D1, WARS1, YARS1, ZFP36

Decreased expression (42):
- AKR1B10 (aldo-keto reductase family 1 member B10)
- AKR1C3 (aldo-keto reductase family 1 member C3)
- ALDH1A1 (aldehyde dehydrogenase 1 family member A1)
- ANXA1 (annexin A1)
- AQP3 (aquaporin 3 (Gill blood group))
- CD99 (CD99 molecule (Xg blood group))
- CDH2 (cadherin 2)
- CLTB (clathrin light chain B)
- CNN3 (calponin 3)
- COCH (cochlin)
- COL21A1 (collagen type XXI alpha 1 chain)
- COPS7A (COP9 signalosome subunit 7A)
- CXCL14 (C-X-C motif chemokine ligand 14)
- CXCL5 (C-X-C motif chemokine ligand 5)
- DKK1 (dickkopf Wnt signaling pathway inhibitor 1)
- DUSP7 (dual specificity phosphatase 7)
- EIF2S3 (eukaryotic translation initiation factor 2 subunit gamma)
- FABP5 (fatty acid binding protein 5)
- FCGRT (Fc gamma receptor and transporter)
- FOLR1 (folate receptor alpha)
- GATM (glycine amidinotransferase)
- GJA1 (gap junction protein alpha 1)
- GSTA4 (glutathione S-transferase alpha 4)
- HPGD (15-hydroxyprostaglandin dehydrogenase)
- IL17RB (interleukin 17 receptor B)
- OLFM4 (olfactomedin 4)
- PLCB3 (phospholipase C beta 3)
- PON2 (paraoxonase 2)
- PRKCA (protein kinase C alpha)
- RAMP1 (receptor activity modifying protein 1)
- RGS2 (regulator of G protein signaling 2)
- RPIA (ribose 5-phosphate isomerase A)
- SKP2 (S-phase kinase associated protein 2)
- SORD (sorbitol dehydrogenase)
- SRSF6 (serine and arginine rich splicing factor 6)
- TGFBI (transforming growth factor beta induced)
- TGFBR3 (transforming growth factor beta receptor 3)
- TLCD3A (TLC domain containing 3A)
- TNC (tenascin C)
- TSPAN8 (tetraspanin 8)
- TUBB2A (tubulin beta 2A class IIa)
- ZW10 (zw10 kinetochore protein)
